# BRD-U51024685_HG-6-64-01_HT29_24_h_1.11_um

Organism: Homo sapiens
Source: Harmonizome dataset LINCS L1000 CMAP Signatures of Differentially Expressed Genes for Small Molecules
Set type: small molecule perturbation
Association: gene-small molecule associations by differential expression of gene following small molecule perturbation
Measurement: gene expression by L1000 assay

Increased expression (72):
1060P11.3, ACKR3, ADH1C, AIF1, AKR1C2, AKR1C3, ANKRD36B, ANXA4, BASP1, BEX3, BLVRB, BNIP3L, CAPG, CD24, CFD, COL4A5, CTDSP2, CXCL14, DDIT4, DEFB1, DPP4, ERBB2, ERBB3, F13A1, FCGBP,
FOXO4, HPGD, IGHM, IGKC, IGKV1-5, IGKV4-1, IGL, IGLJ3, IMPA2, MAOA, MARCKS, MATN2, MBP, MFAP5, MLPH, MME, MPPED2, MT1F, MT1X, MUC5B, NEAT1, NIPSNAP1, NUPR1, OSBPL1A, PDCD4,
PHGDH, PIK3C2B, PINK1, PLAC8, PLPP3, PPIC, PPL, PRSS23, QPRT, RAP1GAP, RBKS, SAT1, SELENOP, SIDT2, SORBS1, SOX4, TPP1, TSC22D3, TST, TXNIP, VAMP8, ZNF91

Decreased expression (54):
GTPBP8, TFRC, STK17A, DKK1, BUB3, CDC25A, GNG11, RPIA, SERPINA5, CDC6, SERPINE2, CDC45, EGR2, SORD, CCNF, IER3, MAPK13, MYBL1, COMP, CXCL1, CCN1, FOSL1, LDHB, IFI16, AREG,
HOPX, ODC1, PTGS2, IGFBP7, CXCL8, CSTA, MELK, TFPI2, KCTD12, PUM3, CYP1B1, SLCO3A1, NRN1, CHORDC1, HPRT1, ALDH1A3, UBE2S, PNP, FOSB, WNT5A, AMIGO2, HSPH1, G0S2, PLK1, EREG,
ELK3, SPARC, BICD2, DKK3
